Organism: Homo sapiens
Source: Harmonizome dataset LINCS L1000 CMAP CRISPR Knockout Consensus Signatures
Set type: gene perturbation
Association: gene-gene associations by differential expression of gene A following perturbation of gene B
Measurement: gene expression by L1000 assay

Increased expression (250):
GNAS, SLPI, AQP3, CXCL8, C3, IKBKE, MBD1, NVL, CLTB, DKK1, HSPA1A, LGALS3BP, MTUS1, JMJD6, SERPINA3, OXTR, TNFAIP3, CNPY3, MALT1, TIMM22, PITX1, DDX21, LRRFIP1, RPL36, OAS1,
RRP12, MAP4K4, TNFRSF10B, NFKBIA, FGG, MYH10, HOMER2, PODXL, BID, HIGD2A, SERPINA5, RGS4, PPIF, MUC5AC, CXADR, SNHG32, AFP, CCL20, ABLIM1, TREM1, TNFSF10, FN1, ZMYND8, KRT7, IGFBP1,
TCN1, ETFB, PLAUR, TESC, HSP90AB1, PSMA7, MBOAT7, BST2, LGALS13, PLIN3, A2M, PEBP1, SERPINA1, RGS10, BPIFA1, KLF6, IFIT1, PIH1D1, DENND5A, SAT1, PPBP, IFIT3, EIF4B, NOP56, PKD1P1,
ELOVL2, ITGB6, EIF6, ZNF281, SEC13, LIMCH1, TCF7, RBMS1, KRT18, NELFCD, ABCC3, SEMA4D, ACSL1, ZYX, C5AR1, SFTPA2, RREB1, CDV3, ATP6AP1, PABPC3, SEC61A1, VDAC2, MKNK2, ARID4A, MTARC1,
PLLP, TIMP3, ASCL1, KCNJ15, STXBP2, S100A9, LAMB1, IPO7, CNTN1, L1CAM, EHD1, POR, SLC17A9, S100A8, ADAM8, AHSG, CTDSPL, F5, APOA2, ZDHHC7, PSCA, PITX3, FOSB, SF3B3, U2SURP,
FOS, ADGRE5, RPN2, SLC43A3, NME4, TCTN2, DIRAS3, LONP1, SLC6A14, ZMAT3, F3, STX1A, CTPS1, CREB3L1, NT5DC2, CDH2, PRB1, NFKB1, POLR3D, WWC1, IL1RN, OXA1L, LRP4, OPHN1, MBL2,
GPRC5A, PDZK1IP1, TBC1D8, REEP1, NPIPA1, ATP5F1E, RBM5, MVP, FRS2, SCGB2A2, PLK3, PLK2, GTF2F1, RPS14P3, ST3GAL1, SRPRB, MSLN, MTA1, THOC2, CYP1A1, KYNU, BRD2, CCN2, BRPF1, SP110,
NPM1, SCNN1B, IGHMBP2, ZBTB43, AMDHD2, GALNT6, COG4, NR2F2, PARP4, ARHGDIB, UQCRH, GGA2, YTHDF1, TGFA, NAP1L1, RGS1, BAG1, HSPH1, ALDH3B1, EMC3, MGLL, RPS6KA1, SAP30BP, DNAJB12, LARP1,
JUN, VLDLR, CST1, SCD5, CD55, DNAJA1, RSL1D1, BFAR, ERP29, CEBPB, TMEM255A, SFTPD, MX2, TMED3, IL6ST, IKZF5, AQP5, ASAP1, NOLC1, PTPN1, ELF1, TNFRSF12A, S100A7, EIF3H, VTN,
HNRNPK, KIF3B, NAP1L4, ARFIP2, THNSL2, YBX1, AACS, ACAA1, NINJ1, PLEKHA1, RPL14, RETREG1, TIMP4, NR5A1, ANXA5, SSRP1, EIF3F, MEIS1, PRB4, NDUFAF3, CX3CR1, ABHD2, TM9SF3, ODAM, GMIP

Decreased expression (249):
ADIRF, JCHAIN, OLFM4, ENPP2, CPA3, CCNG2, ID4, HPGD, PTGER4, CXCL9, PLA2G2A, REG3A, CD40, GPM6B, GJA1, ARNT2, RNASE1, REG1A, COL14A1, TPSAB1, VCAM1, CXCL11, CXCL13, TMEM47, ADAMDEC1,
SLC6A8, EREG, PCK1, FKBP1B, RCAN2, HEPH, SST, AKR1C3, TMEM176B, PON2, TMEM106B, CAV1, SLC16A1, CNN3, MAP7, PCP4, REG1B, CXCL10, MDFIC, COMMD8, CHRDL1, CLIC2, TPD52, MYO1D, CEP15,
NECTIN3, MYB, NTS, DEFA5, CHI3L1, CDH3, HMGB3, CKS1B, CCN3, CPE, TMSB15A, MMP12, APOBEC3G, SRGN, CAV2, TNNT1, ZNF423, PLAGL1, PLCB1, MAD2L1, LPAR1, TPBG, FRZB, ANPEP, FGFR2,
SOCS2, PDGFD, CDC42EP3, THY1, NEFH, GATM, MARCHF8, SLC26A3, CPOX, PRUNE2, CLDND1, SPON1, CALB1, DNMT3A, RPS6KA2, CSRP3, ACKR3, PDGFRA, TFAP2A, OGT, CD38, XIC, LEPR, UGT2B17, CLCA1,
ENPP4, TSPAN7, HOXD1, QKI, EDNRB, FAM3C, TMEM106C, ARMCX1, DCN, DCK, DEFA6, MINPP1, LACTB2, DCPH1, F2RL1, MYO5C, SYT1, CASP1, TMEM14A, SLC3A1, FABP6, TMEM267, ZNF124, TMEM158, PPP1R3C,
CXCL12, PDZRN3, CILP, PLA2G4A, SUB1, SLC25A14, PTGIS, MAN1A1, RAD51AP1, GMPR, PRDX4, VPS72, TENT4A, ARB2A, PAQR3, GUCY1A1, ZSCAN18, NDP, SI, MYCL, MPC2, ATF1, ACOT7, RAPGEF5, ZNF226,
CD52, AOC1, H1-0, COL6A2, SNAI2, LY96, TPD52L1, LGR5, TBL1XR1, TMEM176A, GALNT1, CCND2, TRAF5, BTBD3, SULF1, SLC38A1, SEMA6A, MT1M, MAF, EGLN3, CDH17, PLEKHM1, DPYD, MAMLD1, PRSS3,
PBLD, MAGEH1, ANO3, VAMP1, CADM1, BLTP1, GPNMB, IFT74, PAFAH1B1, CCL8, GALC, CCL19, DAAM2, CDC20, LUM, AP3S1, PLVAP, ITGAE, MMP2, MBOAT2, NUSAP1, GLS, RDH14, LGR4, SAP30,
TAX1BP3, SELENOP, MID1, HMGN4, PENK, PTH2R, GUCY1B1, IL13RA2, DSE, ENPEP, MAGI2, SLC14A1, FGL2, HILPDA, TFF3, GIPC2, MGAM, KCNAB1, KCNJ2, PPM1B, GSTA1, H1-2, MUC2, GNG10, TFEC,
NR5A2, FZD5, CTSK, HCRT, GSDMB, PPA2, ADH1B, CHN1, MMP3, DEPTOR, HIC2, SNX7, TIPRL, CA2, IGFBP6, SERPINB9, FBN1, ZNF589, PAGE4, C1QA, PIR, PEX2, RAPGEF2, PROCR

Gene list: UBE2E2
ubiquitin-conjugating enzyme E2E 2.  (NCBI Entrez Gene Database, 7325)
Link: https://ncbi.nlm.nih.gov/gene/7325
